CPC001 HCC515 6H-ikk 16-10.0
Homo sapiens, Enrichr library LINCS L1000 Chem Pert

Set type: genes differentially expressed after treatment with a drug or compound
Resource: https://clue.io/

Up-regulated or higher (69):
- ACD (ACD shelterin complex subunit and telomerase recruitment factor)
- ADCY2 (adenylate cyclase 2)
- AGK (acylglycerol kinase)
- AK2 (adenylate kinase 2)
- APOBEC3A (apolipoprotein B mRNA editing enzyme catalytic subunit 3A)
- APOE (apolipoprotein E)
- ARHGAP28 (Rho GTPase activating protein 28)
- ARHGAP35 (Rho GTPase activating protein 35)
- ARID4A (AT-rich interaction domain 4A)
- ARID5B (AT-rich interaction domain 5B)
- ASMTL (acetylserotonin O-methyltransferase like)
- ASRGL1 (asparaginase and isoaspartyl peptidase 1)
- ATP2B3 (ATPase plasma membrane Ca2+ transporting 3)
- BCLAF1 (BCL2 associated transcription factor 1)
- C5 (complement C5)
- CA12 (carbonic anhydrase 12)
- CBFA2T2 (CBFA2/RUNX1 partner transcriptional co-repressor 2)
- CCL7 (C-C motif chemokine ligand 7)
- CCNC (cyclin C)
- CD44 (CD44 molecule (IN blood group))
- CDH3 (cadherin 3)
- CEP104 (centrosomal protein 104)
- CEP76 (centrosomal protein 76)
- CHD8 (chromodomain helicase DNA binding protein 8)
- CHRDL1 (chordin like 1)
- CIAPIN1 (cytokine induced apoptosis inhibitor 1)
- CIZ1 (CDKN1A interacting zinc finger protein 1)
- CLPX (caseinolytic mitochondrial matrix peptidase chaperone subunit X)
- CLTA (clathrin light chain A)
- CPA2 (carboxypeptidase A2)
- CR2 (complement C3d receptor 2)
- DDX10 (DEAD-box helicase 10)
- DHX38 (DEAH-box helicase 38)
- DICER1 (dicer 1, ribonuclease III)
- DLEC1 (DLEC1 cilia and flagella associated protein)
- DLGAP4 (DLG associated protein 4)
- DSG2 (desmoglein 2)
- DTNA (dystrobrevin alpha)
- EI24 (EI24 autophagy associated transmembrane protein)
- EPHA3 (EPH receptor A3)
- FAIM (Fas apoptotic inhibitory molecule)
- FBXW10B (F-box and WD repeat domain containing 10B)
- HAVCR1 (hepatitis A virus cellular receptor 1)
- HES1 (hes family bHLH transcription factor 1)
- HSPH1 (heat shock protein family H (Hsp110) member 1)
- IL17RC (interleukin 17 receptor C)
- ILK (integrin linked kinase)
- INHBE (inhibin subunit beta E)
- KIRREL1 (kirre like nephrin family adhesion molecule 1)
- LAP3 (leucine aminopeptidase 3)
- LOX (lysyl oxidase)
- MELK (maternal embryonic leucine zipper kinase)
- MLN (motilin)
- NAXD (NAD(P)HX dehydratase)
- NET1 (neuroepithelial cell transforming 1)
- NFATC3 (nuclear factor of activated T cells 3)
- NIBAN1 (niban apoptosis regulator 1)
- NOTCH1 (notch receptor 1)
- NPRL2 (NPR2 like, GATOR1 complex subunit)
- NXT1 (nuclear transport factor 2 like export factor 1)
- RNH1 (ribonuclease/angiogenin inhibitor 1)
- SYNE2 (spectrin repeat containing nuclear envelope protein 2)
- TBC1D1 (TBC1 domain family member 1)
- TJP1 (tight junction protein 1)
- TM4SF1 (transmembrane 4 L six family member 1)
- TRIM13 (tripartite motif containing 13)
- UTP14A (UTP14A small subunit processome component)
- ZNF287 (zinc finger protein 287)
- ZNF821 (zinc finger protein 821)

Down-regulated or lower (74):
- CACYBP (calcyclin binding protein)
- CYTH1 (cytohesin 1)
- FAM53B (family with sequence similarity 53 member B)
- SH3BP5 (SH3 domain binding protein 5)
- BRD4 (bromodomain containing 4)
- CFLAR (CASP8 and FADD like apoptosis regulator)
- KATNA1 (katanin catalytic subunit A1)
- ATP6V1D (ATPase H+ transporting V1 subunit D)
- LRRC15 (leucine rich repeat containing 15)
- PSMD10 (proteasome 26S subunit, non-ATPase 10)
- MIA2 (MIA SH3 domain ER export factor 2)
- DTX2 (deltex E3 ubiquitin ligase 2)
- GARRE1 (granule associated Rac and RHOG effector 1)
- ENSA (endosulfine alpha)
- ACAA1 (acetyl-CoA acyltransferase 1)
- BMP7 (bone morphogenetic protein 7)
- IFNW1 (interferon omega 1)
- CEP68 (centrosomal protein 68)
- H2BC8 (H2B clustered histone 8)
- KIAA0319L (KIAA0319 like)
- NMT1 (N-myristoyltransferase 1)
- CHRNA5 (cholinergic receptor nicotinic alpha 5 subunit)
- DLGAP1 (DLG associated protein 1)
- NR4A3 (nuclear receptor subfamily 4 group A member 3)
- PPID (peptidylprolyl isomerase D)
- MYO1F (myosin IF)
- PPP6R1 (protein phosphatase 6 regulatory subunit 1)
- ZZZ3 (zinc finger ZZ-type containing 3)
- EIF3M (eukaryotic translation initiation factor 3 subunit M)
- DCAF11 (DDB1 and CUL4 associated factor 11)
- BMAL1 (basic helix-loop-helix ARNT like 1)
- DDX17 (DEAD-box helicase 17)
- DPY19L2P2 (DPY19L2 pseudogene 2)
- PHKB (phosphorylase kinase regulatory subunit beta)
- ELK4 (ETS transcription factor ELK4)
- GATA1 (GATA binding protein 1)
- RAB27A (RAB27A, member RAS oncogene family)
- AP3D1 (adaptor related protein complex 3 subunit delta 1)
- ZNF839 (zinc finger protein 839)
- ARHGAP25 (Rho GTPase activating protein 25)
- CLU (clusterin)
- CUL9 (cullin 9)
- CACNA1I (calcium voltage-gated channel subunit alpha1 I)
- AP1M2 (adaptor related protein complex 1 subunit mu 2)
- ADRA1A (adrenoceptor alpha 1A)
- EED (embryonic ectoderm development)
- PPP1R14B (protein phosphatase 1 regulatory inhibitor subunit 14B)
- IL16 (interleukin 16)
- ASGR2 (asialoglycoprotein receptor 2)
- EFCAB11 (EF-hand calcium binding domain 11)
- STK25 (serine/threonine kinase 25)
- PLEKHH3 (pleckstrin homology, MyTH4 and FERM domain containing H3)
- GATA3 (GATA binding protein 3)
- SMNDC1 (survival motor neuron domain containing 1)
- ATF6 (activating transcription factor 6)
- ECPAS (Ecm29 proteasome adaptor and scaffold)
- GPRASP3 (G protein-coupled receptor associated sorting protein family member 3)
- IVD (isovaleryl-CoA dehydrogenase)
- EPAS1 (endothelial PAS domain protein 1)
- SGF29 (SAGA complex associated factor 29)
- OXA1L (OXA1L mitochondrial inner membrane insertase)
- WASHC3 (WASH complex subunit 3)
- ZZEF1 (zinc finger ZZ-type and EF-hand domain containing 1)
- DSP (desmoplakin)
- IPO13 (importin 13)
- SDHB (succinate dehydrogenase complex iron sulfur subunit B)
- CTRL (chymotrypsin like)
- GAS2 (growth arrest specific 2)
- APOC4 (apolipoprotein C4)
- ALG6 (ALG6 alpha-1,3-glucosyltransferase)
- TRAM2 (translocation associated membrane protein 2)
- ZNRF4 (zinc and ring finger 4)
- KCNK5 (potassium two pore domain channel subfamily K member 5)
- BBIP1 (BBSome interacting protein 1)
